MRS 1754
Homo sapiens, Harmonizome dataset DeepCoverMOA Drug Mechanisms of Action

Link: https://pubchem.ncbi.nlm.nih.gov/compound/6603931
Set type: drug perturbation
Association: gene-small molecule associations by differential expression of gene following small molecule perturbation
Measurement: protein expression by mass spectrometry

High expression (99):
APOE, ZNF518B, HBA1, CFAP54, PPARD, TRIM23, RCHY1, AAMDC, ATG10, LRRC58, DNAH5, KALRN, C4orf33, ZBED6, COQ10B, NRXN3, MOSPD1, PSMC1, ARL16, FSIP2, KDELR2, CNTNAP1, JOSD1, CCDC9B, GPANK1,
F2, EEF1A1, ATG12, LEPROTL1, FAM171A1, SUCO, AKR1C3, ZNF584, COL1A1, SLC6A8, ICAM5, MED31, FOXD2, PLAAT3, RPS27A, TNIP2, FAM161A, ODC1, SF1, TMEM64, SMAD1, ZMYND19, USP46, SUPT4H1, IGFBP3,
RMND5A, ZBED2, RANBP17, C5orf34, PIF1, PHLPP1, SLC29A1, EEF1AKMT1, ANKRD24, ALDOB, TIMM8B, PIAS2, ANKS6, GPATCH2L, ZNF799, MADD, SLC2A4RG, F3, TMEM120B, BLOC1S4, BTBD1, SLC25A44, IKZF5, FBXO17, P2RX4,
F5, RNF115, ZBTB43, ADM, GPD1, PROS1, KCTD2, ZMAT3, RMI2, SLC25A26, POLR2J, CYTH3, MRPL33, BANF1, BACH2, ACTMAP, EIF4E2, CCDC170, HS3ST1, GRK5, GCFC2, PXYLP1, RCE1, BCL6

Low expression (99):
CELSR3 ZNF264 UBXN8 ZNF513 ALG8 USP12 SAXO6 HECW2 ZNF276 RGL3 IRF5 SNX33 MPZL2 SLC27A3 ZSCAN26 SMARCC2 TTC17 LPIN1 CENPT PSMB10 ALG14 SNX25 CUL9 DSCAM NECTIN3
TIMP3 ELK4 MYORG SARDH SEMA3B ENTR1 CEP85L TMEM222 TANC2 GDF15 CSNK1G2 SHFL DCHS1 TTC31 RAD52 RAB6D FGGY TMEM184A KLHL5 DSE HOMEZ MRNIP B4GALT4 TECPR2 C6orf47
ITPRIPL1 MIIP PLEKHG5 BRD3 CENPH MPV17L2 ADIRF ADCY10 TMEM135 MSMO1 SMOX STX1A ABCC2 GON7 ZNF532 HINFP VAMP4 NCKAP5L CCDC28A TRAM2 RHBDF1 ATXN3 ISL2 ZNF594 ZHX2
HMGN4 OSCP1 SERPING1 TRIM9 CASZ1 COPRS SIRT2 CRAT CMTM4 ATP2C2 GNPAT CAB39L FTL INPP5J SREBF2 AASS FARP1 SCYL3 CCT6B DVL3 SYVN1 DOCK11 RGPD8 FABP6
